# CPC001 VCAP 6H-r(+)-skf-81297-10.0

Organism: Homo sapiens
Source: Enrichr library LINCS L1000 Chem Pert
Set type: genes differentially expressed after treatment with a drug or compound
Resource: https://clue.io/

Up-regulated or higher (12):
AP2S1, MMP2, AKAP13, ATXN7L1, CREB1, ABHD5, ADAM23, ACAA1, FASTKD2, ASRGL1, RBM15B, ADH5

Down-regulated or lower (17):
- ENSA (endosulfine alpha)
- NR0B2 (nuclear receptor subfamily 0 group B member 2)
- OXCT1 (3-oxoacid CoA-transferase 1)
- MIA2 (MIA SH3 domain ER export factor 2)
- KLK13 (kallikrein related peptidase 13)
- DENR (density regulated re-initiation and release factor)
- CLU (clusterin)
- CGREF1 (cell growth regulator with EF-hand domain 1)
- LMX1B (LIM homeobox transcription factor 1 beta)
- AKR1A1 (aldo-keto reductase family 1 member A1)
- CEP68 (centrosomal protein 68)
- CH25H (cholesterol 25-hydroxylase)
- CCDC144A (coiled-coil domain containing 144A)
- PTPRC (protein tyrosine phosphatase receptor type C)
- NAXD (NAD(P)HX dehydratase)
- AKIRIN2-AS1
- FTSJ1 (FtsJ RNA 2'-O-methyltransferase 1)
